Set: Medroxyprogesterone acetate_SHP-77
Species: Homo sapiens
Database: Harmonizome dataset Tahoe Therapeutics Tahoe 100M Perturbation Atlas
Description: Medroxyprogesterone acetate perturbation in SHP-77 cell line (Tahoe Therapeutics)
Set type: drug perturbation
Association: gene-drug perturbation associations by differential expression of gene following drug perturbation
Measurement: gene expression by RNA-seq

Increased expression (100):
- ARHGAP26 (Rho GTPase activating protein 26)
- PDE4D (phosphodiesterase 4D)
- SNAP25 (synaptosome associated protein 25)
- VGF (VGF nerve growth factor inducible)
- FNDC3A (fibronectin type III domain containing 3A)
- SLC38A2 (solute carrier family 38 member 2)
- EGR1 (early growth response 1)
- UBE2QL1 (ubiquitin conjugating enzyme E2 QL1)
- PPARGC1A (PPARG coactivator 1 alpha)
- TACC2 (transforming acidic coiled-coil containing protein 2)
- EEF1G (eukaryotic translation elongation factor 1 gamma)
- CITED2 (Cbp/p300 interacting transactivator with ED-rich tail 2)
- DOCK5 (dedicator of cytokinesis 5)
- MCL1 (MCL1 apoptosis regulator, BCL2 family member)
- SIK2 (salt inducible kinase 2)
- RASD1 (ras related dexamethasone induced 1)
- ZBTB16 (zinc finger and BTB domain containing 16)
- STXBP5 (syntaxin binding protein 5)
- NEDD4L (NEDD4 like E3 ubiquitin protein ligase)
- P4HB (prolyl 4-hydroxylase subunit beta)
- NTS (neurotensin)
- RNF144A (ring finger protein 144A)
- PFN1 (profilin 1)
- FTH1 (ferritin heavy chain 1)
- RALGAPA2 (Ral GTPase activating protein catalytic subunit alpha 2)
- STC1 (stanniocalcin 1)
- SLC7A5 (solute carrier family 7 member 5)
- IRS2 (insulin receptor substrate 2)
- TOX (thymocyte selection associated high mobility group box)
- POTEF (POTE ankyrin domain family member F)
- ARID1A (AT-rich interaction domain 1A)
- NAV2 (neuron navigator 2)
- RHOQ (ras homolog family member Q)
- MT2A (metallothionein 2A)
- FAT1 (FAT atypical cadherin 1)
- CEMIP (cell migration inducing hyaluronidase 1)
- TANC2 (tetratricopeptide repeat, ankyrin repeat and coiled-coil containing 2)
- MYH9 (myosin heavy chain 9)
- GRAMD4 (GRAM domain containing 4)
- DHFR (dihydrofolate reductase)
- CCNL1 (cyclin L1)
- MT1X (metallothionein 1X)
- FOS (Fos proto-oncogene, AP-1 transcription factor subunit)
- PABPC1 (poly(A) binding protein cytoplasmic 1)
- ANKH (ANKH inorganic pyrophosphate transport regulator)
- INTS1 (integrator complex subunit 1)
- PTP4A1 (protein tyrosine phosphatase 4A1)
- SPOCK1 (SPARC (osteonectin), cwcv and kazal like domains proteoglycan 1)
- KCNMB4 (potassium calcium-activated channel subfamily M regulatory beta subunit 4)
- HMGB3 (high mobility group box 3)
- MSN (moesin)
- RNPS1 (RNA binding protein with serine rich domain 1)
- NANOS1 (nanos C2HC-type zinc finger 1)
- TCIM (transcriptional and immune response regulator)
- PCSK1 (proprotein convertase subtilisin/kexin type 1)
- GAPDH (glyceraldehyde-3-phosphate dehydrogenase)
- LRATD1 (LRAT domain containing 1)
- EPAS1 (endothelial PAS domain protein 1)
- TRAPPC12 (trafficking protein particle complex subunit 12)
- TFPI (tissue factor pathway inhibitor)
- PRPF8 (pre-mRNA processing factor 8)
- ERGIC1 (endoplasmic reticulum-golgi intermediate compartment 1)
- CNOT1 (CCR4-NOT transcription complex subunit 1)
- KMT2D (lysine methyltransferase 2D)
- B3GNT5 (UDP-GlcNAc:betaGal beta-1,3-N-acetylglucosaminyltransferase 5)
- VEGFA (vascular endothelial growth factor A)
- PITPNC1 (phosphatidylinositol transfer protein cytoplasmic 1)
- ERRFI1 (ERBB receptor feedback inhibitor 1)
- FKBP9 (FKBP prolyl isomerase 9)
- TMEM260 (transmembrane protein 260)
- ATP8B1 (ATPase phospholipid transporting 8B1)
- PKM (pyruvate kinase M1/2)
- SRRM2 (serine/arginine repetitive matrix 2)
- NUP58 (nucleoporin 58)
- TNFAIP3 (TNF alpha induced protein 3)
- CD68 (CD68 molecule)
- ARHGAP24 (Rho GTPase activating protein 24)
- ABLIM3 (actin binding LIM protein family member 3)
- ATP5F1B (ATP synthase F1 subunit beta)
- NNMT (nicotinamide N-methyltransferase)
- PER1 (period circadian regulator 1)
- NFKBIA (NFKB inhibitor alpha)
- HDGF (heparin binding growth factor)
- CLEC16A (C-type lectin domain containing 16A)
- KLF9 (KLF transcription factor 9)
- HSP90AA1 (heat shock protein 90 alpha family class A member 1)
- SOD2 (superoxide dismutase 2)
- PROX1 (prospero homeobox 1)
- RNASEH2A (ribonuclease H2 subunit A)
- DUSP12 (dual specificity phosphatase 12)
- PDE3A (phosphodiesterase 3A)
- DNAH5 (dynein axonemal heavy chain 5)
- PDK4 (pyruvate dehydrogenase kinase 4)
- ASIC2 (acid sensing ion channel subunit 2)
- PGAM4 (phosphoglycerate mutase family member 4)
- PTBP1 (polypyrimidine tract binding protein 1)
- TRPA1 (transient receptor potential cation channel subfamily A member 1)
- CKB (creatine kinase B)
- SMYD2 (SET and MYND domain containing 2)
- PUM3 (pumilio RNA binding family member 3)

Decreased expression (100):
- NALF1 (NALCN channel auxiliary factor 1)
- PTMA (prothymosin alpha)
- GPC6 (glypican 6)
- TENM1 (teneurin transmembrane protein 1)
- HSPA5 (heat shock protein family A (Hsp70) member 5)
- HSP90B1 (heat shock protein 90 beta family member 1)
- SMYD3 (SET and MYND domain containing 3)
- NRG1 (neuregulin 1)
- RIT2 (Ras like without CAAX 2)
- PDE4B (phosphodiesterase 4B)
- ROBO1 (roundabout guidance receptor 1)
- HNRNPA2B1 (heterogeneous nuclear ribonucleoprotein A2/B1)
- IGFBP5 (insulin like growth factor binding protein 5)
- SNTG1 (syntrophin gamma 1)
- STAT1 (signal transducer and activator of transcription 1)
- RIMS2 (regulating synaptic membrane exocytosis 2)
- TMSB4X (thymosin beta 4 X-linked)
- HSP90AB1 (heat shock protein 90 alpha family class B member 1)
- NKAIN2 (sodium/potassium transporting ATPase interacting 2)
- DTNA (dystrobrevin alpha)
- RPL26 (ribosomal protein L26)
- ESRRG (estrogen related receptor gamma)
- SYT1 (synaptotagmin 1)
- TOP2A (DNA topoisomerase II alpha)
- KCND2 (potassium voltage-gated channel subfamily D member 2)
- MYCBP2 (MYC binding protein 2)
- CHD7 (chromodomain helicase DNA binding protein 7)
- RPS27A (ribosomal protein S27a)
- GPC5 (glypican 5)
- ARB2A (ARB2 cotranscriptional regulator A)
- CNKSR3 (CNKSR family member 3)
- RPS8 (ribosomal protein S8)
- TSHZ2 (teashirt zinc finger homeobox 2)
- CAMTA1 (calmodulin binding transcription activator 1)
- CALCA (calcitonin related polypeptide alpha)
- RORA (RAR related orphan receptor A)
- HNRNPU (heterogeneous nuclear ribonucleoprotein U)
- RPS21 (ribosomal protein S21)
- RPS3 (ribosomal protein S3)
- RAD21 (RAD21 cohesin complex component)
- ENO1 (enolase 1)
- ZBTB20 (zinc finger and BTB domain containing 20)
- MATR3 (matrin 3)
- MBNL2 (muscleblind like splicing regulator 2)
- RPL23 (ribosomal protein L23)
- ADARB2 (adenosine deaminase RNA specific B2 (inactive))
- TPT1 (tumor protein, translationally-controlled 1)
- ADGRL2 (adhesion G protein-coupled receptor L2)
- UBB (ubiquitin B)
- ARL6IP1 (ARL6 interacting reticulophagy regulator 1)
- ZNF292 (zinc finger protein 292)
- NAP1L1 (nucleosome assembly protein 1 like 1)
- GMDS (GDP-mannose 4,6-dehydratase)
- PJA2 (praja ring finger ubiquitin ligase 2)
- CENPF (centromere protein F)
- CANX (calnexin)
- SGIP1 (SH3GL interacting endocytic adaptor 1)
- KCNB2 (potassium voltage-gated channel subfamily B member 2)
- ACTG1 (actin gamma 1)
- DGKB (diacylglycerol kinase beta)
- GRIK1 (glutamate ionotropic receptor kainate type subunit 1)
- AP3B1 (adaptor related protein complex 3 subunit beta 1)
- LCORL (ligand dependent nuclear receptor corepressor like)
- MARCHF6 (membrane associated ring-CH-type finger 6)
- CALM2 (calmodulin 2)
- NCAM1 (neural cell adhesion molecule 1)
- SF3B2 (splicing factor 3b subunit 2)
- YWHAZ (tyrosine 3-monooxygenase/tryptophan 5-monooxygenase activation protein zeta)
- RPL11 (ribosomal protein L11)
- PEX5L (peroxisomal biogenesis factor 5 like)
- PRKD1 (protein kinase D1)
- CACNA2D1 (calcium voltage-gated channel auxiliary subunit alpha2delta 1)
- CTNNA1 (catenin alpha 1)
- NIPSNAP2 (nipsnap homolog 2)
- S100A9 (S100 calcium binding protein A9)
- NIPBL (NIPBL cohesin loading factor)
- RAB2A (RAB2A, member RAS oncogene family)
- RPL32 (ribosomal protein L32)
- SYNE2 (spectrin repeat containing nuclear envelope protein 2)
- FUS (FUS DNA/RNA binding protein)
- RPL38 (ribosomal protein L38)
- KDM3A (lysine demethylase 3A)
- ISG15 (ISG15 ubiquitin like modifier)
- OGA (O-GlcNAcase)
- EFNA5 (ephrin A5)
- RERE (arginine-glutamic acid dipeptide repeats)
- HNRNPH1 (heterogeneous nuclear ribonucleoprotein H1)
- MED13L (mediator complex subunit 13L)
- RPL37A (ribosomal protein L37a)
- PLCB1 (phospholipase C beta 1)
- AKT3 (AKT serine/threonine kinase 3)
- FOXC1 (forkhead box C1)
- TPD52 (tumor protein D52)
- IFI6 (interferon alpha inducible protein 6)
- CNTNAP2 (contactin associated protein 2)
- EIF1 (eukaryotic translation initiation factor 1)
- NCOR1 (nuclear receptor corepressor 1)
- LIFR (LIF receptor subunit alpha)
- MSI2 (musashi RNA binding protein 2)
- PARP14 (poly(ADP-ribose) polymerase family member 14)
